Mouse heart 5 months vs 30 months GSE11291 aging:202
Mus musculus, Enrichr library Aging Perturbations from GEO

Study: GSE11291
Set type: genes differentially expressed between older and younger samples
Resource: http://www.ncbi.nlm.nih.gov/geo/

Up-regulated or higher (349):
Slc16a1, Adgrf5, Mdh2, Eef2, Hspa5, H19, P4hb, Hk2, Sdha, Ephx2, Morf4l1-ps1, Acox1, Ivd, Tacc2, Hadha, Rnaset2b, Fhl1, R3hdm2, C3, Hcfc1r1, Tinagl1, Acadvl, Ndufa2, Smdt1, Sod1,
Rps24, Des, Nrap, Acot1, Adprhl1, Ppm1b, Amy1, Myom1, Gnai2, Uqcc5, Myzap, Maob, Pygb, 3930401B19Rik, Rpl23, Golga4, Paip2, Picalm, Psma6, Ftl1, Atp6v0c, Ndufa13, Ndufa7, Hexa, LOC100503721,
Pink1, Pfkm, Slc25a20, Arhgdia, Ndufa9, Rpl13a, Dennd5a, Lmo7, Eif1, Rab11fip5, Fau, Uqcrc1, Ivns1abp, Bsg, Myot, Gpc1, Gstm1, Drap1, Ndufv1, Map1lc3a, 1200016E24RIK, Rplp2, Sptbn1, Ly6c1, Prdx5,
Gm13430, Mid1ip1, Gbp6, Pygm, Dsp, Cat, Cox6a2, Aco2, Gm11702, Ndufc1, Ndufb9, Sec61g, E430024C06RIK, Iscu, Ndufa5, Cryab, Prkaca, Rps18-ps6, Ndufb10, Pah, Malat1, Psmd6, Slc25a34, Park7, Rpl14,
Lclat1, Adcy6, Gm10336, Gatd3a, Rps28, Taf9-ps, Fh1, Cops9, Rps27a, Rps27rt, Eif3i, Cd36, Psma5, Cox17, BC094435, Polr2l, Ndufb6, Ndufb11, Chchd10, Synpo2l, Flot1, Prnp, Vdac1, GM2818, Trim54,
Csde1, Romo1, Rps25, Hspb1, 6720475J19Rik, Pgk1, Gm13363, Bckdha, Tgtp1, Gabarap, Pgam2, Ndufb5, Ndufa1, Pacsin2, Rtraf, Fah, Rcan2, Lrrc58, Ehd4, Akr1a1, Snx17, Rpl37rt, Tmem256, Gdi2, Ppp1cb,
Gvin1, Idh2, Fkbp3, Acss1, Sem1, Hipk3, Mypn, LOC100505088, Grsf1, Uqcrc2, Tgm2, Hsp90aa1, Dmpk, Pttg1, Nme2, Ndrg2, Ptgds, Psma3, Atp5mj, Igtp, Saraf, Luc7l3, Chmp4b, Art3, Naxe,
Actn2, Fam174b, Lamp1, Hspb6, Pkm, Anapc13, Ldb3, Eif3c, Ndufs8, Creg1, Myom2, Ndufs7, Grn, Corin, Sod2, Eif3f, S100a1, Nudc, Iigp1, Ndufa8, Acadm, Hint2, Morf4l1, Ptp4a3, 1200015M12Rik,
GM19558, Ndufs6, Cmya5, Tmem205, Rpl34, Eif3e, Gm10221, Calr, Pabpc4, Fkbp9, Ckmt2, Tprg1l, Macrod1, Acot2, Prpf19, Rbbp7, Tmbim1, Nnt, Clu, Ctsd, Ndufv3, Eci2, Gm10268, Bag1, Itm2b,
Scarb2, Sqstm1, Rps11, Pdk2, Raph1, Bri3, Pam16, Psmb6, Timm10, Cpt1b, Epas1, Prxl2b, Rheb, Myadm, Gpx4, Samm50, 1110002E22Rik, Acad11, Cyp26b1, Hrc, Psmb3, Qdpr, G0s2, Rps20, Map1lc3b,
Eif4ebp1, Sar1b, Gm6402, Bnip3, Tns1, Rps13, Mybpc3, Myh14, Eef1a2, Plin4, H1f2, Arl3, Nfe2l1, Fxyd1, Ier3, Phpt1, Selenow, Serpinb6b, Tpi1, Lpl, Sgcg, Srp14, Cdh2, Ldhb, Edf1,
Hspa8, Gm12191, Rpl28, Gsta4, Ndufs2, Idh3g, Prdx1, Rps29, Rps17, Ddx1, Myl12a, Myh7, Coxfa4, Pltp, Ndufv2, Smpx, Gsto1, Micos10, Pnpla2, Gstm2, Nppb, Ndufa6, Plin3, Rpl36, Mat2a,
Psmb4, Fyco1, Atp5me, Dnajb2, Selenbp1, Ly6a, Aldoa, Pcbp1, Pdcd5, Ndufa12, Atp1a2, Gbp10, Ndufb7, Aldh6a1, Alpk2, H4c3, Selenop, Comt, Ppp1r3b, Nudt8, Uqcr11, Eci1, Fitm2, Hspb7, Xirp1,
H2bc4, Rps21, Rpl38, Ybx3, Psmc3, Bag3, Ywhae, Mfge8, Asb11, Rpl27, Serpinh1, Csrp3, Gpi1, Capns1, Pebp1, Ptges3, Myoz2, Rps26, Acot13, Tmbim6, Eif4a2, Pcbp2, Gm3150, Nexn

Down-regulated or lower (251):
Acaa2 Ackr3 Acly Acsl1 Acta1 Acta2 Actb Actc1 Adipoq Agpat2 Alas1 Alas2 Alkbh7 Ank Ankrd1 Ano10 Ap3s1 Aplnr Apobec2 Apoe Arf1 Art1 Atp1b3 Atp2a2 Atp5f1b
Atp5mc3 Atp5mf Atp5pd Atp5po Bpgm Ca14 Ca3 Calm2 Capzb Casq2 Cav1 Cavin2 Cbr2 Ccng1 Cdc42 Cep20 Cfl1 Col3a1 Col4a1 Cox4i1 Cox6a1 Cox8b Crip2 Csrp2 Ctnnb1
Ctsb Dbi Dbp Dcn Dek Depp1 Dgat2 Dhrs7c Dntt Dpt Dstn Dusp1 Dynlrb1 Ech1 Echs1 Eef1a1 Egln1 Emg1 Eno1b Eno3 Erdr1x Erh Fabp4 Fabp5 Fasn
Fbxo32 Fhl2 Fitm1 Gapdh Ghitm Ginm1 Glrx5 Cycs Gm10269 Gm10335 Gm12508 Gm16374 Gm2710 GM3601 Gm4076 Gm5805 Gm8225 Gm8894 Got1 Got2 Gpx1 Grb14 H3f3a H3f3b H3f5
Hacd1 Hba-a2 Hbb-b1 Hbb-b2 Hccs Herpud1 Hopx Hspd1 Hspe1 Htra1 Idh3a Igkv6-23 Immp1l Immt Isca1 Laptm4a Ldha Lgals1 Lmod2 LOC100044627 LOC100045796 LOC100048552 LOC100504949 LOC381765 LOC665506
Lrtm1 Lum Lyz2 Mb Mcrip2 Mgp Mlf1 Mlf2 Mlip Mrpl12 Mrpl34 Mrpl42 Mrpl45 Mrps22 Mrps34 Psap Mtfp1 Mtx2 Mybphl Myh6 Myl1 Myl2 Myl3 Myl4 Myl7
Myl9 Ndufa10 Ndufa3 Neat1 Nppa Oaz1-ps Ogn Pcna Pdha1 Pim3 Pln Plpp3 Ppia Ppif Ppp2r3a Psma2 Psma4 Psmb7 Psmd8 Psme1 Ptprc Rab18 Rac1 Ranbp1 Rhob
Rpl10 Rpl12 Rpl14-ps1 Rpl15 Rpl22l1 Rpl23a Rpl26 Rpl27a Rpl32 Rpl36al Rpl36a Rpl3l Rpl4 Rpl7a Rplp0 Rps15a Rps2 Rps23 Rps3a1 Rps5 Rps6-ps4 Rps7 Scd1 Sdhaf4 Sdhb Sdhd
Sh3kbp1 Slc25a11 Slc25a13 Slc25a5 Slc2a4 Sln Sparcl1 Srl Srsf2 Srsf5 Stmn1 Sumo2 Tagln Tcap Me1 Tcp11l2 Tecr Tecrl Tfrc Thrsp Thy1 Timm21 Timm23 Tkt Tmem38a
Tmem70 Tmem86a Tmsb10 Tmsb4x Tmx2 Tomm5 Tpm1 Tpt1 Trav9d-3 Trim63 Ttn Tuba1b Tuba4a Tuba8 Tubb4b Tubb5 Txnip Ubb-ps Ubc Ucp1 Uqcrb Uqcrfs1 Vdac2 Vim Zfand5
